Organism: Homo sapiens
Source: ChEA3 benchmark signatures
Content: genes that go down after a single transcription factor is knocked out, knocked down or overexpressed (GEO study)

Genes (252):
ACOT13, ACTR10, ADAM9, ADD3, ADI1, AK6, ANG, ANP32A, ANP32AP1, ANP32CP, AP1S1, ARF4, ARL6IP1, ARPC3, ARPP19, ATP5F1E, ATXN7L3B, BCAS2, BCL7B, BLOC1S1, BTG3, CALR, CBX1, CBX5, CBX7,
CCND1, CDC50A, CDK2, CDKN3, CEBPA, CELF1, CENPM, CENPS, CETN3, CIAO2A, CKLF, CKS1B, CKS2, CLDN7, CLPTM1L, CNPPD1, COL7A1, COMMD8, COPZ1, COX5B, COX7B, COX7B2, CSNK2B, CSTB, CTDNEP1,
DBI, DERL2, DNAJC14, DVL3, DYNC2I2, DYNLRB1, EBP, EDEM1, EID2, EIF4EBP2, ELK1, EPHX1, EPN3, ERGIC2, ESCO2, ESRRA, FAM156B, FAM86C1P, FHIP2B, FOXM1, FYRD1, GAGE12B, GAGE12F, GAGE8, GAL,
GBF1, GCHFR, GEMIN2, GGH, GNG10, GNPNAT1, GRHL2, H2AC6, H2AX, H2BC11, H3C10, H3C7, H4C15, HDAC6, HEBP1, HMGB2, HMGCS2, HMOX1, HNRNPA3, HNRNPA3P1, HNRNPL, HSD17B8, HYOU1, ID1, ID3,
IFT20, ILF2, INTS2, INTS3, IP6K2, IPO7, ITPK1, KDELR2, KIF3B, KLF13, KLK3, KRT10, KXD1, LENG9, LMNB1, LRFN2, LRP11, LSM6, LYPLAL1, MAGOH, MALL, MAP1B, MEIS1, METTL5, MIR130A,
MIR586, MRPL12, MRPL20, MRPL21, MRPL34, MTFR1, MTLN, MYB, NAA38, NACA4P, NANS, NCAPD3, NDUFAF4, NDUFB6, NDUFV1, NEURL1B, NMU, NTPCR, NUCB2, NUDCD2, NUDT16, ODAM, OIP5-AS1, OSTC, OSTCP2,
OSTF1, PABPN1, PCBD1, PCTP, PFDN6, PIPSL, PNMA1, POLR2C, POMZP3, PPIAL4A, PPIB, PRAC2, PRICKLE4, PRKACB, PRKAG1, PSMC3IP, PSRC1, PTGR1, PTTG1, PTTG3P, PYCR2, QSOX1, RAB1B, RAD51AP1, RANBP1,
RBM15B, RFC5, RIDA, RNASE4, RNFT1, RNU6-1, RNU6-15P, RPL10A, RPL26, RTL6, SAMD4B, SBDSP1, SCAF4, SDHD, SEC11C, SEC24D, SELENOF, SELENOM, SEM1, SIGMAR1, SLC16A6, SLC33A1, SLC35B2, SLC35C1, SLC35G1,
SLC9D1, SNAPC5, SNORA40, SNORA67, SNORA70, SNORD16, SNORD65, SNORD80, SNRPC, SRSF11, ST6GALNAC1, STAU2, STK26, STT3A, STT3B, SURF4, TAF15, TBC1D10B, TBCB, TBL2, TGDS, THOC7, THRAP3, THTPA, TIMM9,
TIPIN, TMED9, TMEM14A, TMEM184B, TMEM248, TMEM63B, TMSB10, TPRKB, TRA2A, TRIAP1, TRIM5, TTC31, TUBB4B, TXN, TYMSOS, UBE4B, UFM1, UGT2B10, UGT2B15, UQCC2, UQCC3, XBP1, ZNF329, ZNF367, ZNG1C,
ZNG1E, ZWINT

Experiment: MYB KD HUMAN GSE49286 CREEDSID GENE 1835 DOWN
